TREM2 KD human GSE3624 sample 2471
Homo sapiens, Enrichr library Gene Perturbations from GEO

Study: GSE3624
Set type: genes differentially expressed after knockdown, knockout, mutation or overexpression of the named gene
Resource: http://www.ncbi.nlm.nih.gov/geo/

Up-regulated or higher (98):
- ACTB (actin beta)
- ACTG1 (actin gamma 1)
- ADA2 (adenosine deaminase 2)
- AHNAK (AHNAK nucleoprotein)
- AIF1 (allograft inflammatory factor 1)
- ALDH2 (aldehyde dehydrogenase 2 family member)
- ALOX5AP (arachidonate 5-lipoxygenase activating protein)
- ARHGDIB (Rho GDP dissociation inhibitor beta)
- ASXL2 (ASXL transcriptional regulator 2)
- ATP5PD (ATP synthase peripheral stalk subunit d)
- B2M (beta-2-microglobulin)
- BLNK (B cell linker)
- C1QA (complement C1q A chain)
- CCL13 (C-C motif chemokine ligand 13)
- CD1B (CD1b molecule)
- CD1C (CD1c molecule)
- CD74 (CD74 molecule)
- CEBPA (CCAAT enhancer binding protein alpha)
- CFL1 (cofilin 1)
- CLEC10A (C-type lectin domain containing 10A)
- CLEC7A (C-type lectin domain containing 7A)
- CLTC (clathrin heavy chain)
- CSF1R (colony stimulating factor 1 receptor)
- CST3 (cystatin C)
- CSTA (cystatin A)
- CTSZ (cathepsin Z)
- CYP1B1 (cytochrome P450 family 1 subfamily B member 1)
- DOK2 (docking protein 2)
- EEF1A1 (eukaryotic translation elongation factor 1 alpha 1)
- EEF1A1P9 (eukaryotic translation elongation factor 1 alpha 1 pseudogene 9)
- F13A1 (coagulation factor XIII A chain)
- FGL2 (fibrinogen like 2)
- FHOD1 (formin homology 2 domain containing 1)
- FTL (ferritin light chain)
- FURIN (furin, paired basic amino acid cleaving enzyme)
- GNAI2 (G protein subunit alpha i2)
- GSN (gelsolin)
- H3P6 (H3 histone pseudogene 6)
- HLA-DPA1 (major histocompatibility complex, class II, DP alpha 1)
- HLA-DPB1 (major histocompatibility complex, class II, DP beta 1)
- HLA-DRA (major histocompatibility complex, class II, DR alpha)
- HLA-DRB1 (major histocompatibility complex, class II, DR beta 1)
- HLA-DRB3 (major histocompatibility complex, class II, DR beta 3)
- HLA-DRB5 (major histocompatibility complex, class II, DR beta 5)
- HNRNPH1 (heterogeneous nuclear ribonucleoprotein H1)
- HUWE1 (HECT, UBA and WWE domain containing E3 ubiquitin protein ligase 1)
- LIPA (lipase A, lysosomal acid type)
- LOC100510692
- LST1 (leukocyte specific transcript 1)
- LY86 (lymphocyte antigen 86)
- MAP1S (microtubule associated protein 1S)
- MKNK1 (MAPK interacting serine/threonine kinase 1)
- MMP12 (matrix metallopeptidase 12)
- MRC1 (mannose receptor C-type 1)
- MS4A6A (membrane spanning 4-domains A6A)
- NFKBIA (NFKB inhibitor alpha)
- NPC2 (NPC intracellular cholesterol transporter 2)
- OPHN1 (oligophrenin 1)
- PABPC1 (poly(A) binding protein cytoplasmic 1)
- PEA15 (proliferation and apoptosis adaptor protein 15)
- PKM (pyruvate kinase M1/2)
- PLPP3 (phospholipid phosphatase 3)
- PPIA (peptidylprolyl isomerase A)
- PTPRE (protein tyrosine phosphatase receptor type E)
- QPRT (quinolinate phosphoribosyltransferase)
- RAP2A (RAP2A, member of RAS oncogene family)
- RHOG (ras homolog family member G)
- RPL23A (ribosomal protein L23a)
- RPL27A (ribosomal protein L27a)
- RPL31 (ribosomal protein L31)
- RPL34 (ribosomal protein L34)
- RPL36A (ribosomal protein L36a)
- RPL37A (ribosomal protein L37a)
- RPL38 (ribosomal protein L38)
- RPL39 (ribosomal protein L39)
- RPL41 (ribosomal protein L41)
- RPLP1 (ribosomal protein lateral stalk subunit P1)
- RPS13 (ribosomal protein S13)
- RPS18 (ribosomal protein S18)
- RPS2 (ribosomal protein S2)
- RPS23 (ribosomal protein S23)
- RPS24 (ribosomal protein S24)
- RPS27L (ribosomal protein S27 like)
- RPSA (ribosomal protein SA)
- S100A4 (S100 calcium binding protein A4)
- S100A6 (S100 calcium binding protein A6)
- SLAMF8 (SLAM family member 8)
- STAB1 (stabilin 1)
- TGFBI (transforming growth factor beta induced)
- TMEM176B (transmembrane protein 176B)
- TMSB10 (thymosin beta 10)
- TMSB4X (thymosin beta 4 X-linked)
- TPT1 (tumor protein, translationally-controlled 1)
- TRIM22 (tripartite motif containing 22)
- TUBA1B (tubulin alpha 1b)
- TUBA1C (tubulin alpha 1c)
- UBC (ubiquitin C)
- VIM (vimentin)

Down-regulated or lower (502):
PECAM1, MORF4L2, IGF2R, JPT1, AUH, REEP5, TDP2, UQCR10, FOS, SLC25A3, CTSC, MSRB1, CITED2, VAPA, RAMP1, MAP1LC3B, PLD3, PRCP, SERBP1, LTA4H, IGL, QSOX1, VOPP1, EIF4G2, AP2S1,
EIF4A2, HNRNPK, RPS25, MAPRE1, TMEM123, EEF1B2, CTSL, CMPK1, EIF6, CNBP, PPP1CA, TMED5, PSMB3, RAB5IF, YWHAQ, RPS9, RPL8, LPL, NPM1, SLC3A2, ADD3, RPL7, RPS28, ATF3, ADAM9,
PTPRC, CTNNB1, FKBP1A, GPR183, OGFRL1, DDX21, RNASE6, RPS26, ATP6V0B, HMGN3, PPP1CC, NSF, PAM, TIMP2, TRBC1, UBB, GPX1, TM6SF1, GPR137B, LGALS3, SRSF2, RPL23, SH3BGRL, HSP90B1, RPL9,
KTN1, ATP1B1, RTN4, CYAT1, RPL28, ANXA11, PGK1, ATXN1, MATR3, CTSD, RPL3, TRBC2, FAR2, HIGD1A, SRP19, GSTT1, LEPROTL1, GNAS, LDHA, MAN2A1, SLC39A6, TPM4, DCSTAMP, EMC3, CYBA,
PEPD, ATP5MF, NFIL3, PSMA1, CCT2, NME1-NME2, ATP6V0C, FLNA, BASP1, TRIB1, FBP1, ATP1A1, FPR3, CREG1, ITGB2, UBA52, BTN3A2, TRAM1, FTH1P5, TUBA1A, LAMP1, SPP1, RPL22, CEBPB, BCAP31,
PRKAR1A, CHI3L1, HNRNPR, CAPRIN1, ST13, UBE2V1, MIR21, PSAP, TMED10, GSTO1, GSTK1, CCNI, CD48, MYL6, ARPC3, SYNGR2, SLC7A8, RPS6, A2M, APOC2, UQCR11, PTGS1, TMX1, P4HB, RPS12,
CD53, ARPC5, ZNF706, PFDN5, RPL4, APLP2, ARL6IP1, HLA-F, ALCAM, TSPAN3, GM2A, COX8A, ATP6V1A, AQP9, PTP4A2, GHITM, RPS3, FAM13B, EVI2A, CANX, CD47, MAT2B, PGD, HCLS1, ATP6V1G1,
SSR4, HSD17B12, HSP90AA1, ARL4C, LYZ, RFTN1, PTGES3, PSMA6, SNX3, CTSS, PSMA7, ITFG1, CNDP2, EIF4A1, TALDO1, MT1HL1, ATP5MG, HIF1A, MOSPD1, ACP5, RNH1, FABP4, PGAM1, CD63, CYFIP1,
MAFF, EIF3L, HSPA8, SCPEP1, DAZAP2, PTTG1IP, ARF1, UGP2, VPS35, LY75, IFNGR1, RPLP2, CHCHD2, RPL30, HINT1, RPL17, ATP6V1H, APOE, TCIRG1, HSD11B1, ALDOA, PTMA, CD59, RPS7, YME1L1,
PPT1, SASH3, ARPC2, MAPK1, EEF2, HSPA1A, GALNS, CCL4, TYROBP, LITAF, GUCA1A, MMADHC, RPN2, GNS, RBMS1, HNRNPA1P10, WARS1, SEPHS2, ASAH1, HNRNPAB, ATP5F1B, ZFAND5, SH3BGRL3, HEXB, NCF2,
PARK7, EIF3CL, LCP1, RPS5, TRMT112, SRP14, ATP6AP1, TMBIM6, RHOA, HSPA5, TNS3, LDHB, DNASE1L3, SLC25A6, CCL5, LRP10, TXNRD1, HLA-DRB4, CTNNAL1, PI4KAP1, RPS29, WFS1, IFITM1, EHD4, TFRC,
HLA-E, RNASET2, ATP5F1E, CD1A, TAF10, CLIC1, EFHD2, IL2RG, ACTR3, CORO1C, PGAP6, CD164, PLA2G7, HPCAL1, CAPZA1, OAZ1, RPL35, MCOLN1, CYB5R3, LSP1, RPS20, RPL13, HLA-B, CD99, ACOT7,
MGLL, TRMT5, RPL36, HSPH1, HLA-A, FIS1, VDAC2, SDF4, SAMSN1, HSP90AB1, ANXA4, MYO1F, RPL37, RNPEP, SEC61B, LOC100133583, RPS15, LMBRD1, SEC11A, MGST3, CCL17, PLBD1, AP2M1, PDIA3, LAPTM5,
LBR, PTBP1, IL1RN, AKAP12, HERPUD1, ACTN1, NBPF10, HADHA, MAN1A1, SERPINB6, PCBP1, RPS27A, CDK2AP1, ADI1, RAB1A, TMEM59, DNAJA1, SPINT2, RPLP0, NFE2L2, TNFRSF11A, TPP1, CD86, HADHB, PACSIN2,
SDC2, YWHAZ, CD81, MREG, SRGN, HNRNPC, ARL8B, RPS11, IGHG2, BLTP2, UCP2, TM9SF2, CAT, PDIA6, RAN, APOC1, GUSB, TREM2, FTH1, ENO1, CAPG, RPS27, ATP6V0D1, NONO, MYL12B,
CA2, SEC31B, JTB, NOP10, IQGAP1, RPS3A, YBX1, AKR1B1, RPS15A, ZFP36, SETP4, WDR1, MGAT1, SET, DYNLL1, RPL12, HLA-C, FAU, POLR2G, HLA-G, MS4A1, BZW1, TAGLN2, SARAF, BLVRB,
RPL21, EEF1G, IGK, ATP5PB, GPX4, RPLP0P6, ZNF207, RAC2, NBPF15, NOMO2, SIDT2, ATP6AP2, SOAT1, TRAC, AKIRIN1, SERINC1, LGALS1, DAD1, ARL6IP5, HSPD1, CD69, ITGAE, SPCS1, LIMS1, IDH1,
GLB1, EIF1, SLC25A24, TMEM126B, ARPC4, CTSA, CD44, GDI2, SLC38A6, HLA-J, CD9, NUCLEOLIN, GTF3A, CHST11, HNRNPA2B1, DBI, FABP5, RPL36AL, PSMB9, TGM2, ACTR2, ITM2B, NPTN, BTG1, CNIH1,
GNB1, PABPC3, CD83, RPL18AP3, TUBB6, RAP1A, RRAGD, PALLD, CCL3, DYNLT1, SRP9, PITPNB, UBE2D3, PLIN2, SGK1, STAT3, LAP3, CCT4, H2AZ1, PLIN3, RPS19, DHRS11, TUBB4B, IER2, SLC30A1,
GPNMB, CXCR4, M6PR, PDCD6IP, IGFLR1, TRPV2, GALNT12, HMGN2, GPX3, SDCBP, UQCRC1, SELENOT, PTMAP5, HS3ST2, DPYSL2, TMA7, SUMO2, GRN, EVL, STIP1, GAA, SLC15A3, CCNH, RPL11, CCL22,
MDH1, PLEK
